Organism: Homo sapiens
Source: Enrichr library L1000 Kinase and GPCR Perturbations
Set type: genes differentially expressed after knockdown, knockout, mutation or overexpression of the named gene
Resource: https://clue.io/

Up-regulated or higher (300):
ZDHHC6 ZNF443 COX6C THNSL1 PMFBP1 DNAH17 FAM120C RAB9BP1 FGF20 KHSRP GRTP1 CHD2 NR2F6 ATXN3L RPS3A ZNF780B IRGC ZPR1P1 IL17B KCNK13 NLRP3 GK2 SLC66A3 AP4M1 KIF25-AS1
DLGAP4 EMSY SIRT7 RPL24 C2orf42 PITPNM1 BMP8A BLZF1 RNF32 ACTG1 SLC9A3 DNAJC28 HHIPL2 AMELX PBOV1 CNOT4 DAGLA IFNA8 FAM182B ZFTRAF1 RBKS SNAI1 MIP KIR2DS1 ZNF442
PEX16 RAD21L1 FGF21 ARHGAP26 HOXC11 KLK15 HOXC13 HSPB2 ZNF682 BAP1 ZNHIT2 SPTBN5 RFPL3S CNKSR1 ZNF710 MSH4 ADAM22 PPP1R17 WNT3 NIPAL3 FCGR1A PRMT2IP MUSK ZNF391 MEAK7
ACTR1A RNF39 TSSK2 SRRT PLAAT2 NPVF TEX12 KCNC4 RBM12B-AS1 BCL7B EXOSC1 UBOX5 DNAJA2 PRICKLE3 INO80B H2AP UBE2A IFNA2 BTC ADAM18 HESX1 RPL10L B4GALT1 ICOSLG ELK4
MAP3K11 CASZ1 GABRQ PTPN21 AFDN-DT PTPN2 FOXD2 OR3A1 PDE4C OR2J2 PRKN TSGA10 BBS9 AGL MAPK8IP1 CYLC1 GGPS1 CREBZF LY6G6E CDON TLL1 ZNF692 SCN10A ZSCAN12 TRPM1
RSPH6A MAGI1 ARHGAP28 DYRK1A OR7C1 RPL7 PLA2R1 PAQR5 DLX4 RBM34 TLX2 P2RX2 CCL7 HCN4 ZNF571 PCDH11X MTERF4 MLN JMJD1C SRPK3 DGKE HKDC1 PURG CALCA BAG5
PRM1 DCHS2 SOCS7 PIWIL1 KCNK7 PKNOX1 CBX8 BFSP1 HDAC6 RRAGB TP63 SP4 TNR ZMIZ2 SCGB1D1 GCK CPLX2 GUCY1A2 IMPG1 VPS51 CAPN10 TRPC2 UBXN1 ZNF81 ATP1B4
ADGB TBX10 BAIAP2L2 GMIP TDRD1 USE1 PSORS1C1 ZNF614 KRTAP1-3 SMG7-AS1 ADAMTS20 NUP160 PEX5 ZFP2 SPACA1 VIPR1 NPAS3 CATSPERG GP5 FBXO34 RPS9 KLHL26 INSL6 ZNF613 SLC6A9
GPR75 CHRND MC2R HSPA1L NSUN7 MECP2 TNP2 ELL CHRNB4 ATP2B3 PPP4R2 TSBP1 GPR35 R3HCC1L ZKSCAN5 FAU CDKL3 MC3R GSG1 ZNF44 CYLC2 LDHAL6B TBX1 ZNF460 SLCO1A2
P2RX7 FRAS1 LPAL2 PLSCR2 EPB41L4A TNNI3K RPS20 OR1A2 GAPDH CYP27A1 SMAD6 LOC389906 GRIP1 NGDN SRSF10 LRIT1 GPR68 GEMIN8 UBR2 FN3K TSSK1B VWA7 DAP3 TRIM26 PTCH2
NOAZFP SLC25A42 PRPS1L1 SLC41A3 LUZP1 RNF6 HR44 LATS1 C2CD3 FNDC8 ETV2 XYLB PACC1 PPIAL4A FMNL1 OPRM1 GAN PAFAH2 PRKAR1B SUGP1 CFAP68 TRMT9B KIAA0408 SMNDC1 SYNGR4
ZNF384 DNM2 NPY6RP LOC157562 SOX30 FUT6 CHAT SLC6A2 PPBPP2 PMAIP1 SYF2 ADAMTSL2 EEF1B2 OR52A1 LONRF3 SOCS1 SMARCD1 MRPL28 ACTL7A BRDT MORC1 TRPC5 KBTBD2 GALK2 CERNA1

Down-regulated or lower (300):
A4GNT, ACAP2, ADCY2, ADRA2B, AGAP2, AGRP, ALDOA, ALK, ALX3, APBA3, AQP7, ASIC4, ATP6V0A2, AVP, B4GALT7, BOK, BPESC1, C13ORF41, C1QL1, C3orf36, CACNA1C, CATR1, CCDC144A, CCDC57, CCZ1,
CD300A, CDC25C, CEACAM3, CLSPN, CMA1, CMKLR1, CNGB3, CNTN5, COG2, COLEC10, COX10, CROCCP3, CRX, CRYBB2P1, CRYGD, CYP2A13, CYP2U1, CYSLTR2, DDR1-DT, DELE1, DENND6B, DGCR2, DKFZP434A062, DLGAP2, DOC2A,
DPEP2, DPH5, DSTYK, DUSP21, EFNB3, EIF1, EMX1, ERAL1, ERICH1, ESS2, FAM114A2, FAM182A, FAM66D, FASTKD2, FKRP, FLJ11292, FOXL1, FOXP3, FSTL4, FTL, GABARAPL3, GALR1, GALR2, GARNL3, GAS8-AS1,
GBX2, GFI1B, GHRH, GHSR, GJA9, GLP1R, GNAT1, GOLGA6A, GP6, GPR162, GPR27, GPR32, GPR45, GPR50, GRAP, GRIN2B, GRIP2, GRK1, GRM7, GRM8, GUCY2D, GYPE, H2AC15, H2AC18, H2AC4,
H4C13, H4C6, HCRTR1, HECW1, HIC1, HMGB1, HMGXB3, HNRNPA3P1, HOXD9, HPS1, HRH3, HRH4, HROB, HUNK, HYDIN, ICMT, IFNA4, IFNA5, IGKV1D-8, IL17A, IL18BP, IL21, IL22, IL5RA, IL9R,
INVS, JAK3, KCNA10, KCNC2, KCNH6, KIAA0509, KIF20B, KIR3DX1, KLF12, KLHL22, KNL1, KRT19P2, KSR1, LAMA1, LBX1, LINC00474, LINC02249, LMAN1L, LOC100127886, LOC100130331, LOC100130354, LOC100288594, LOC100505960, LOC100507630, LOC399904,
LOC51145, LPCAT3, LRRC37BP1, LZTS1, MAEA, MED16, MIIP, MLLT1, MMP16, MOS, MTOR, MTR, MUC5AC, MYH15, MYOZ3, NCR1, NECTIN1, NIN, NKX6-1, NOL6, NOP14-AS1, NPAP1, NPHP1, NR5A2, NRL,
NTN3, NUP188, OCM2, ONECUT1, OR1E1, OR2B2, OR2B6, OR3A2, OR3A3, OR5I1, OR7E87P, PAPPA2, PAX3, PAX4, PCDH1, PCDH11Y, PCDHA6, PCDHB1, PCDHGB5, PDC, PDE1B, PDE6C, PFKFB4, PGP, POLG,
POU3F2, POU3F4, POU4F2, POU4F3, PPIA, PPP6R2, PRDM9, PRG3, PRO2964, PRPF31, PRR14L, PRSS50, PTPRN, PTTG2, QPCTL, RAB28, RAD17, RAP2B, RASSF8, RAVER2, RAX, RBPJL, RCE1, RER1, RGR,
RNF17, RPA4, RPL18, RPL3, RPS4Y1, RPS5, RPS6KA6, RS1, RTEL1, S1PR2, SCAMP5, SCTR, SH3BP2, SHOX, SHPK, SIGLEC7, SIGLEC8, SIX5, SLC17A4, SLC19A4P, SLC22A13, SLC25A30, SLC28A1, SLC28A2, SLC34A1,
SLC5A2, SLC5A4, SLC5A7, SLC7A10, SLC9A5, SNTG2, SNW1, SNX29, SNX29P2, SORCS3, SPART, SPINT3, SPRYD7, SRY, ST8SIA2, TAPT1, TAS2R13, TBC1D29P, TBC1D2B, TBX6, TEX41, TFIP11, THAP3, THPO, TMC7,
TONSL, TRD, TRIM10, TRMT61A, TRPV5, TSPAN2, TTC22, TTC38, TTTY14, TTTY2, TUBB7P, UNC13A, UNC93A, USP49, WASHC5, XCR1, ZBP1, ZBTB40, ZBTB5, ZHX3, ZNF157, ZNF407, ZNF507, ZNF74, ZNF80

Gene list: CLK2 knockdown 96h PC3
